Gene list: Characterising Translational Schizophrenia-Associated Mir-1271-5P GSE148827 1
Species: Homo sapiens
Database: Enrichr library RNAseq Automatic GEO Signatures Human
Study: GSE148827
Set type: genes differentially expressed between conditions of a GEO RNA-seq study

Up-regulated or higher (250):
ABAT, ABC7-42404400C24.1, ABHD16B, AC005077.14, AC090094.1, ACTA2, ACTC1, ACTG2, ADAM19, ADAMTS12, ADAMTS15, ADAT3, ADM, AGRN, AHNAK, AJUBA, AKR1C3, ALPK2, AMOTL2, ANKRD1, ANXA2, ANXA3, ARHGDIB, ARSJ, ART4,
ATP5ME, ATP8B1, B3GALT4, BAALC, BAG3, BAMBI, BCL2L12, BDKRB1, BDKRB2, BICRA, C19orf81, C1QTNF5, C5orf46, C6, CA12, CACNG8, CALY, CAVIN1, CCDC80, CCDC85B, CCL2, CCN1, CD44, CEBPD, CELSR1,
CEMIP, CNN1, CNTFR, CNTN4, COL1A1, COL22A1, COL3A1, COL4A1, COL4A2, COL5A1, COL9A3, COTL1, CPA4, CPTP, CRADD, CRIM1, CRYAB, CSF1, CTHRC1, CTSV, CTXN1, DCN, DISC1, DOCK2, EFNA4,
EGFLAM, EGLN3, ELMO1, EMILIN1, ENG, EPHB4, EVA1A, EVA1B, FBN1, FIGNL2, FJX1, FLNC, FN1, FNDC9, FSTL1, FURIN, GABRP, GADD45B, GALNT6, GDF6, GFRA1, GGN, GJD2, GPC4, GPR37,
GPRC5A, GPRC5B, GREM1, GREM2, GRM7, HBEGF, HEG1, HES1, HMOX1, HRH2, HSPB1, HSPB6, HSPG2, HTRA1, IGFBP7, IL32, ISLR, ITGA5, ITGB5, JPH2, KCND1, KCNG1, KIAA1217, KIF26A, KRT18,
LAYN, LBH, LBX2, LMCD1, LOXL2, LRRC24, LRRC4B, LTBP1, LTBP2, LTBP3, LYPD6B, MANSC1, MAP1S, MATN2, MATN3, MDFI, MEST, METRNL, MFAP4, MGP, MICAL2, MN1, MT2A, MYO10, NEK6,
NFATC4, NFKB2, NFKBIL1, NGF, NHSL2, NIBAN1, NICOL1, NIPAL4, NOTCH2, NOTCH3, NQO1, NRG1, NTN3, NTNG2, NUAK1, NUAK2, NUTM2A, NYAP1, OLFML2B, PADI2, PAPPA, PCDH10, PCSK1N, PDLIM1, PEX11G,
PHLDB2, PIEZO1, PKD1P1, PLAC9, PLAT, PLAU, PLEKHA4, PLK2, PLPP3, PLPPR3, POMK, PRLHR, PRR12, PRR7, PRSS23, PRSS35, PTHLH, PTK2B, PWWP2B, PXDC1, RAB13, RABEP2, RDH10, RNF126, RP11-162P23.2,
RP11-192H23.4, RP11-212D19.4, RP11-291L22.9, RP11-34P13.15, RP11-80H5.5, S100A10, S100A16, SAMD11, SCGN, SDK2, SERPINE1, SHANK1, SIX5, SLIT2, SMAD6, SMN1, SOCS1, SQSTM1, SYNJ2, TAGLN, TCIM, TENM3, TGFB2, TGFB3, TGFBI,
TGFBR2, TGIF2, THBS1, TM9SF1, TMEM160, TNFRSF12A, TNRC18, TNS3, TPGS1, TPM1, TPM2, TRAF1, TRIB1, TUBB6, UFC1, ULK1, VCAM1, VCL, VGF, VIM, WWC2, ZFPM1, ZNF444, ZNF503, ZNF703

Down-regulated or lower (250):
ATP6V1A MEIG1 USP6 COX18 DACH1 RMI2 PEG10 POLD3 ENO1P2 RPSAP54 TLE4 WASH4P ATP2B3 RP11-85G20.2 TRDMT1 MLLT11 CHRNA3 YOD1 AC022182.2 ZC3H12B SLC6A15 RP11-701H24.9 MAP6 PPP2R2C NUDT3
HECA IRF6 COPG2 SRD5A1 RAD51 PARP11 UNC5C TUBA1A PI4K2B BFSP1 HIPK1 RPS4XP3 PLP2 EEF1GP1 RP11-889L3.1 RP11-439L8.2 GUSBP5 LRRC34 TPD52 GLCCI1 MTMR1 TMEM178B TMEM243 NUDT11 SUMO3
RP11-460N11.2 SNAP25 LINGO1 RP11-611O2.3 TMEM100 RNF144A CTC-451P13.1 RUNDC3B MTRNR2L11 PIGW STRN RP5-862P8.2 TIMM23B PLOD2 SLC16A14 USP31 CDC45 GAREM1 RPSAP12 TSPAN13 RP11-371A22.1 UBBP4 AMOTL1 C11orf71 EEF1A1P8
RAB9B TLCD3B FRG1EP ANKRD46 RP11-553P9.1 CFAP20 RBBP9 PNMA3 KCNV1 DTL SEPTIN3 AQP1 SLBP GNB1 SMNDC1 CCNY EEF1A1P14 RP11-241F15.10 TFB1M TFDP2 TUBA1C VAMP4 TFAP2B ZNF275 EEF1A1P38
CDCA7 PHTF2 RP11-25I15.1 EEF1A1P10 HNRNPA1L3 FRMD4B BACH1 MTCO3P12 GLOD4 DCLK1 GPM6B SEZ6 RP11-627K11.1 USP13 PPP1R14BP3 BEND2 ATPAF1 CALM2P2 C1QTNF2 ZNF85 AC069282.6 RFC3 RACGAP1 RPSAP61 SEPTIN14
NFIB TMEM41B MTRNR2L4 RPS20P14 PNMA2 ESYT2 RP11-395C3.1 REEP1 RPSAP3 NUTF2 GLTP SPTB NANOS1 RP11-824M15.3 PPP2CA NECAB1 GNG4 HOMER2 HAUS2 AC006486.9 MLX CHD8 DHX33 C4orf46 NSG1
STRIP2 DCAF16 RPS6KL1 TAF13 DOC2B SNN HAUS6P3 CXCR4 KIAA1958 TTL RRM2 GALNT13 CTD-2666L21.3 RP11-475C16.1 SLC1A2 RPL7P23 CA5B WTAP UBE2SP1 MYT1 GINS1 PRDM8 CBLN2 RPL21P119 ALDH1A3
EEF1A1P22 CHMP3 TFDP1 RP11-496H1.1 CH507-9B2.9 GAPDHP40 CTD-2369P2.12 ADD2 RPL36AP51 NAP1L3 SFXN1 SPIN3 RPS4XP22 RPL9P30 PDK1 PSMC1P1 L2HGDH RPS13P2 PCDHA11 TLCD4 EFNB2 GFPT1 EYS CCDC71L LIMCH1
POLE3 SLC1A1 MARCHF8 E2F7 DYRK2 SMN2 TMEM87A UHRF1 IQCK ACBD7 AGAP12P MAP7D2 RP11-941H19.1 RPSAP15 PGRMC1 CXADR UQCRHL YWHAG EEF1A1P3 CTD-2073O6.1 EEF1A1P9 FAM221A PFN2 ELOVL4 CNTN2
NIPA2 GPD1L RP11-1113L8.6 ATG14 SKA1 MAP4K4 BRI3BP CCND1 EMC10 RPL23AP4 CENPH RFLNB RP4-657E11.10 MTSS1 RTN1 CTC-575D19.1 MTRNR2L10 MAPT VMA22 HSP90AB2P TSPAN7 TSPAN2 MCM4 ALDH6A1 MPV17L
